Pravastatin (sodium)_hTERT-HPNE
Homo sapiens, Harmonizome dataset Tahoe Therapeutics Tahoe 100M Perturbation Atlas

Pravastatin (sodium) perturbation in hTERT-HPNE cell line (Tahoe Therapeutics)

Set type: drug perturbation
Association: gene-drug perturbation associations by differential expression of gene following drug perturbation
Measurement: gene expression by RNA-seq

Increased expression (100):
FAM13A, ATP13A3, INHBA, P4HB, TRIO, VIM, MYH9, STC1, ADM, PCBP2, REV3L, FMNL2, KCNMA1, ARHGAP21, GOLGA4, SPAG9, HNRNPA2B1, UACA, HSP90AB1, JARID2, TTC3, AHNAK, SLC2A3, ENO1, RNF145,
RPS12, SRP54, TRPC4, UBA6, PTMA, FNDC3B, HILPDA, EIF3A, BNIP3L, B2M, NUP58, WAC, HSP90B1, MMAB, SETD5, OGA, ADAM9, NPM1, UBR5, DST, P4HA1, MMP12, HELZ, ZNF292, TPM3,
RPS3, RPS8, GPHN, AKAP9, NGLY1, NBAS, ZFP36L1, MYL6, RPL3, SIPA1L3, ARID4B, NKTR, GSK3B, RPL26, RBPJ, DNAJC5, ANKIB1, RARS1, ANXA5, RPS6, COPA, RASA2, SCAF11, MEIS1, PPP1R15A,
KTN1, HERC4, ELP2, GPBP1, ASAP1, CALU, SET, SGIP1, PABPC1, ELL2, HSP90AA1, RAI1, YBX1, FGFR1, TAF1D, TFG, AMPD3, SEPTIN9, APLP2, HNRNPU, FNIP1, CDK19, ACBD3, AKAP13, SUPT5H

Decreased expression (100):
GAPDH, NALF1, PRKG1, FN1, SERPINE1, HSPA5, AKAP12, TMSB10, TIMP1, FTL, ITGB1, EMP1, PLOD2, CD44, EXT1, MYO10, COL6A3, RFX8, TPT1, SOD2, ASPH, RPL35A, EGR1, LOC112694756, EGFR,
EIF1, RPS24, ADGRB3, OSMR, TFPI, ACTG1, GLIS3, PDE3A, MARCKS, RPLP1, COL6A1, ADAMTS12, DCBLD2, ZBTB20, COL6A2, MAML2, PALM2AKAP2, RRBP1, RPS19, SEPTIN11, FRMD4A, VCL, CCND1, CAVIN1, NAV1,
OXR1, HMGA2, FOXP1, ARHGAP24, ZSWIM6, H1-0, PHLDA1, ARL6IP1, SMURF2, SSH1, TXNIP, RPS20, SPRED2, FBN1, IER3, NT5E, CD59, SASH1, SLIT2, VDAC1, CXCL8, RAI14, DDX5, ARHGAP22, COL1A1,
F3, CAV1, SLC4A7, EFCAB13, CALD1, DLC1, MMP14, RPL34, TIMP2, GLIPR1, ZEB2, IGF2, MAGI2, RAB31, ABL2, NABP1, RPL38, BICC1, GNB1, FTH1, ARF1, DKK3, PPP2R3A, GPATCH8, BMPR2
